# Carcinoma in situ of large intestine C0686087 human GSE4183 sample 190

Organism: Homo sapiens
Source: Enrichr library Disease Perturbations from GEO
Set type: genes differentially expressed in disease samples or models against controls
Resource: http://www.ncbi.nlm.nih.gov/geo/

Up-regulated or higher (327):
NUCLEOLIN, ANXA3, NME1, IARS1, TFRC, TM9SF2, PIGR, DNAJB11, PDIA6, NCKAP1, SPARC, CCT4, SOD1, DMBT1, ERP29, HBA1, MUC12, SUMO2, VOPP1, TUBB2A, GALNT7, MUC1, PRDX1, DDX21, MLIP,
PTGES3, ACTG2, CLTC, CANX, ADM, COL3A1, KDELR2, NONO, COL1A2, CD81, SLPI, LAMP1, DBNDD2, ATP6V1F, RPN1, ADI1, RRM2, PI3, TRAM1, TSPAN13, IGHV4-31, CXCL1, GNE, SAT1, MMP1,
FN1, GRN, EIF3E, IPO7, FCGBP, COL6A3, FMOD, LOC652493, PRELID1, CERS2, FKBP11, CTSK, HERPUD1, HSP90AA1, CD59, NOX1, EIF2S2, GFPT1, KCNE3, HSP90B1, MRFAP1, CDH1, HSPA5, SEC16A, MMP12,
SEC31A, RETNLB, FDCSP, MSMO1, CRIPTO3, GARS1, TKT, IGHV2-70, IGHG2, CEACAM5, YWHAZ, SPINK4, ITGA6, SLC38A2, BCAP31, GALNT3, IGHV3-23, GREM1, CCL20, TIMP1, MUC5B, MAN2A1, CCL18, MKRN1, SLC44A4,
RCN1, ASS1, GPRC5A, SDCBP, IGHV3-48, ITGAV, IER3, ZG16B, MYH9, ENOPH1, UBE2S, SEC61A1, PTGDS, ARCN1, COL4A2, MAGED1, LINC00261, ADAM9, DEFA5, SPINK1, CXCL6, S100A8, SPCS1, PDCD6IP, GMDS,
TUBA4A, NR3C2, RNASE4, PLOD3, EIF3H, COL4A1, CTSA, ARPC1B, IGHV4-59, PCBP1, C3, LOC100133862, CCT2, PDZK1IP1, MUC2, IGLV2-11, SORL1, ATIC, ELAPOR1, H2BC5, GORASP2, CXCL8, XBP1, HSPH1, MTPN,
RAN, BASP1, REG3A, YWHAE, DSTN, TSPAN6, CDK2AP1, HIF1A, RAB27A, PNRC1, TMBIM6, BZW1, SI, RAB5IF, IGHG3, P4HB, LOC100505937, AOC1, GOLPH3, CAPNS1, COL5A2, STAU1, PSMB5, TFF1, CLSTN1,
PKM, PRDX4, PLA2G2A, H2AC6, TUBB, OS9, MMP3, COL15A1, DDIT4, SEMA4B, HDAC1, EBPL, XPOT, SERP1, RPN2, CTR9, UBC, SYNGR2, KIF5B, MORF4L1, KARS1, REG1B, CD55, IGKV1OR2-108, ANXA5,
IGHA2, S100P, PPA1, BACE2, SEC61G, NAMPT, EEF2, LUM, LCN2, SERPINA1, IGHA1, RGS5, DYNC1I2, VCAN, RPS14P3, C9orf152, FAT1, FHL2, TXNDC5, IFITM1, EIF2S3, H2BC12L, TMEM158, PRSS8, BEST2,
UBA1, SOX9, CMPK1, MMP9, SEC11C, ATP1A1, IGFBP2, MIF, GLUL, GPI, APEX1, RAP1B, PRPF8, MUC13, SEC61B, UBD, H2BC12, YWHAG, DEFA6, CEBPB, HSPA8, LDHA, IGKC, MORF4, TFF3,
RHOA, FSTL1, SPARCL1, CLCA1, TMEM200A, INSL5, ATF4, S100A11, HSP90AB1, APP, HLA-J, IFITM3, ATP6AP1, GLRX, REG4, COL1A1, VIM, NPM1, SSR4, IL1B, CD164, SELENOK, MEP1A, ODC1, SLC35A1,
RAB6C, COPB1, HLA-A, CDKN1B, NOP10, IGKV4-1, HYOU1, IGF2R, REG1A, HLA-G, LOC100287927, CXCL13, IGKV3D-15, ACTA2, IGHV1-69, MRPL3, KLK1, TGFBI, KPNA2, PLVAP, IFITM2, LEFTY1, SNRPD3, CAV1, OLFM4,
TAGLN, ST6GALNAC1, HK1, MLPH, CEACAM6, IGLL3P, TPD52, OAZ1, DUOX2, MSN, C1S, CCT3, RPL7A, GCG, LDHB, DSP, CCL11, DNAJA1, HBB, NFKBIZ, HSPE1, GLB1, ARPC1A, IGFBP7, CLIC1,
ARF4, FLNB

Down-regulated or lower (273):
FABP1 ATP1B1 S100A10 MALL COX5A JCHAIN SUCLG1 RPL35 RPS16 ECH1 RPL30 PABPC3 SULT1A4 COX7B FABP5 NEURL1B GUCA2B AGR3 RPS29 HLA-DRA HMGN3 CALM1 PSAP SULT1A2 IL1R2
HMGN2 TOMM7 KRT20 RPL9 UGT1A4 SLC16A9 SQOR F13A1 KLF10 PTPRO TUBA1C MT-CO3 CYCS PRDX6 ABCG2 CCL5 RPS21 PKIB RPS7 RPLP0 CHGA ATP5PF NDUFA1 SLC25A3 HLA-DQA1
EDIL3 RPS20 TAX1BP3 PTMA MGAT4B SLC67A1 LIMA1 RPL8 TUBA1B HLA-DPA1 FTL RPLP0P6 CD24 NDUFB9 CMBL GPR15LG RPS23 RARRES2 RPL32 TMSB10 CLDN7 CLDN8 ACTG1 RPS8 RPL10A
TMEM54 TMEM98 RPL39 PLS1 HIGD1A CKB COX6C PLOD2 RPL4 RPL13 LGALS4 GPA33 RPS3 UGT1A10 CHCHD10 CXCL14 RPS24 PRDX5 B2M COX7C TMA7 RPS5 CRIP1 CFD MPEG1
HLA-DRB5 AKR1B10 COXFA4L3 HLA-DRB1 ATP5MC1 HMGCS2 ADAMDEC1 LGMN ETHE1 EEF1G VDAC2 FTH1P5 RPS19 CA2 RPL41 RPL11 PAPSS2 DCTPP1 RPS12 COX6A1 AFG3L2 RPL23A NPIPB15 TST SLC9A3-OT1
SLC51B ATP5F1B CFL1 VAMP8 RPS4Y1 MT1E PPP1R1B ATP5F1E NACA4P RPS26 C19orf33 FTH1 ZG16 RPSA UGDH ATP5F1C EIF3L RPS2 TXN BSG LIPA COX8A CST3 DNASE1L3 FCGRT
HNRNPA1P10 RPL5 TMSB4X FUCA1 SECTM1 LOC100133583 ATP5MG ATP1B3 ACAA1 AQP8 KLRB1 RPS18 CEACAM1 SDCBP2 GSKIP MT1M MT-ND2 SRI KRT8 ADH1C CHP2 UQCRQ ACADVL UGT2B15 RPL34
EMP1 SELENOP ATP5ME SULT1A1 KLF5 CYAT1 ATP5MK PIGZ TDP2 SELENOW FXYD3 COX6B1 RPL6 IFNGR2 MXI1 CES2 RPL37A MT-ND4 CD177 DHRS11 C12orf57 RPS3A COX7A2 RPL13AP6 NME7
GUCA2A CEACAM7 TSTD1 C1QA TPT1 LOC100134445 CD74 CAMK2N1 HLA-B RPS27 SELENBP1 RPL21 MT1F PFN1 DHRS9 RPLP1 CXCL12 CD163L1 UQCR10 H3P6 LGALS2 MGST3 NDUFA13 PXMP2 CTSD
PRAC1 NDUFB1 SPINT2 SLC26A2 MALAT1 SGK1 S100A14 UQCRC1 MS4A12 RPS4X FAM3D NDRG1 NDUFB8 HSD11B2 C1QC ATP5PO RPL24 RPS6 PGM1 SLC22A5 MYL6 CYSTM1 UGT2B17 MTMR11 UQCRH
GPNMB SLC26A3 LOC100505584 NDUFA3 RPL18AP3 RPL17 ATP5MJ MIR1244-3 GABARAPL2 IFI27 COX4I1 RPS17 CA1 RPL3 COX5B LGALS3 HSD17B2 UQCR11 RPL27 RPL36 PRSS3 ATP5MC3 CWH43

Study: GSE4183
